Organism: Mus musculus
Source: Enrichr library RNAseq Automatic GEO Signatures Mouse
Set type: genes differentially expressed between conditions of a GEO RNA-seq study

Up-regulated or higher (250):
Mug1, Cyp7b1, Atg16l2, Irf2, Dbp, Arsa, Bach1, Cat, Slco1a8, Aox1, Arl6ip1, Slc22a30, Serpina12, Acsm3, Ugt3a1, Apoa1, Arid5b, Acox2, Mcm10, Etnk1, Mup3, Mup15, Uox, AI182371, Eif2s3y, Ugt2b1,
C8b, Glo1, Scp2, Cyp2f2, Mtnr1a, Atxn2, Klf9, Atp11c, Sel1l3, Gstm3, Cyp2d9, Akr1c19, Gsta2, Serpina1c, Mup16, Phyh, Abcb10, Mup1, Chpt1, Mup-ps18, Slc22a28, Cobll1, Lpin2, Ces1f, Srd5a1,
Cyp2c29, Lactb2, Gstp1, Necab1, BC048546, Cyp2c67, Rpl31-ps12, Enpp3, Ide, Rps2-ps10, Adarb2, Mup10, Ap3s1-ps1, Gstm6, Ces1e, Me1, Elovl3, Mup18, Hes6, Sgk2, Cyp8b1, Usp24, Ugt2b5, Sgms2, Retsat,
Slc7a2, Gm16439, Ido2, Hsd3b2, Zfc3h1, Trip4, Atp9a, C2, Fitm1, Klhl24, Cyp4a12b, Comt, C1s1, F830016B08Rik, Mup17, Tmem19, Ugt2b36, H6pd, Klhdc7a, Serpina1d, Ikbkg, Apob, Zbtb20, Timm23, Crebrf,
Serpina1a, Ephx2, Lama3, Chrm3, Mup19, Bcl6, Nat8f2, Gpam, Egfr, Gstm4, Acsf2, Ces2e, Zfp445, Gbe1, Rbm47, Nr1d1, Hsd3b9, Fabp1, Ugt2b38, Mup5, Rps3a2, Sult2a8, Cib3, Gm8893, Etfbkmt,
Uty, C9, Dpy19l3, Apoc2, Gstm1, Lap3, Cyp2c53-ps, Kynu, Nat8f5, Hsd3b6, Pard3b, Ugdh, Acbd5, Prkd3, Adh4, Slc17a8, Mup11, Selenbp2, Brap, Fmn2, C1ra, Csad, Oxr1, Aldh1a1, Col27a1,
Cul2, Ces3a, Slco1a1, Mup4, Ces2a, Serpina7, Scp2-ps2, Gas2, Tle3, Abcg2, Slc38a4, Nox4, Mgst1, Adgrv1, Mup14, B3galt1, Keg1, Fam149a, Adh6-ps1, Hao1, Amacr, Ttc39c, Glo1-ps, Mup9, Lonp2,
Aox3, Abcd3, Mug3-ps, Gprin3, Gys2, Nudt7, Usp9x, Sucnr1, Cyp4v3, Aadat, Epb41l4b, Ces3b, Plekhb1, Pla2g6, Ugt1a6b, Pkdrej, Scara5, Mup13, Mup6, Tdo2, Mob3b, Tef, Vcl, Acsl1, Ghr,
Mug7-ps, Dnaja3, Ddx3y, Stbd1, Ldhd, Ugt2b35, Nlrp12, C6, Fbxo21, Gm14403, Hc, mt-Co2, Grhpr, Obp2a, RP23-325D10.3, H2ac18, Marchf8, Nr1d2, Cyp4a12a, Alas2, Mup20, Mup-ps15, Nat8, Mup21, Ociad2,
Capn8, Ttc7b, Tcaim, Ces2c, Slc10a2, Deptor, Plcxd2, Hectd1, Mup7, Zfp871, Ephx1, Slc25a33, Cyp2u1, Tulp4, Hsd3b5, Kdm5d, Degs1l, Dipk2a, 2810459M11Rik, C8a, Mup-ps19, Cmah, Sdr9c7, Gstp2

Down-regulated or lower (250):
9030619P08Rik, A1bg, Abcd2, Abhd2, Acnat2, Acot3, Acot4, Acss3, Actg1, Adamts2, Adh1, Afm, Agt, Ahsg, Akr1c20, Akr1d1, Alb, Aldh1b1, Aldh3b3, Apoa2, Apoa4, Apoc3, App, Arhgef19, Arrdc4,
Ass1, Atp6v0d2, Avpr1a, BC025446, BC029214, BC089597, Bche, Bgn, Bltp3b, Bsg, C3, Ca2, Camk1d, Camkk2, Cbr1, Cbs, Ccnd1, Cd1d1, Cdx4, Cers6, Ces1b, Ces1c, Ces1d, Chic1, Chka,
Col1a2, Col3a1, Col4a5, Cst3, Cth, Ctsc, Ctsl, Ctso, Cux2, Cxcl9, Cyp2a22, Cyp2a4, Cyp2b10, Cyp2b13, Cyp2b9, Cyp2c37, Cyp2c38, Cyp2c39, Cyp2c40, Cyp2c50, Cyp2c54, Cyp2c68, Cyp2c69, Cyp39a1, Cyp3a16,
Cyp3a41a, Cyp3a41b, Cyp3a44, Cyp3a63-ps, Cyp4a10, Cyp4a14, Cyp7a1, Dcn, Dct, Dhcr24, Dhrs7, Eci3, Ednrb, Eif2s3x, Enpp1, Esr1, F7, Fads1, Fgl1, Fkbp5, Fmo1, Fmo2, Fmo3, Fmo4, Gbp11,
Gbp7, Gbp9, Glud1, Glul, Gm10232, Gm10273, Gm10662, Gm11353, Gm12966, GM14548, Gm17205, Gm26992, GM28046, Gm5891, Gm7329, Gm8539, Gm9797, Got1, Gpx1, Grn, Gstt3, Gypc, H2-D1, H2-Q1, H2-Q4,
H3c14, H4c16, Hacl1, Hamp, Hamp2, Hao2, Hexb, Hpd, Hsd11b1, Hsd3b1, Idh2, Ifit3, Igfals, Igfbp3, Itga5, Itgb5, Klrc2, Lcn2, Lect2, Lgalsl, Lipa, Lipc, Lratd2, Maob, Mat1a,
Mbl2, Mmd2, Mmp14, Morc4, Mpc1, Mpc2, Mreg, Mt1, Mt2, Mup-ps10, Nanp, Nav2, Ncald, Nipal1, Nnmt, Nqo1, Nr1i3, Nrep, Nrn1, Nt5e, Oat, Orm3, P2ry4, Papss2, Pcp4l1,
Phkg1, Pla1a, Pon1, Postn, Ppard, Ppl, Ppp1ca, Ppp1r3b, Ppp1r3c, Prelp, Prlr, Prom1, Prom2, Pter, Ptp4a1, Pygo1, Rbp1, Rcan2, Rdh9, Rgn, RP23-145I16.3, RP23-281F13.1, Rpl3-ps1, Rps2-ps13, Rsph4a,
Rtn4, Sall1, Sat1, Sbk1, Sdc1, Serpina6, Sh2d4a, Slc13a3, Slc16a1, Slc16a5, Slc16a7, Slc17a4, Slc1a2, Slc22a26, Slc22a27, Slco1a4, Smoc1, Smpdl3a, Sparc, Spp2, Srp54b, St3gal4, Stra6l, Sult1a1, Sult1d1,
Sult2a1, Sult2a2, Sult2a4, Sult2a5, Sult2a6, Sult3a1, Sult3a2, Sybu, Tceal8, Tcn2, Timd2, Tm4sf4, Tm6sf2, Tmem98, Tmprss11b, Tox, Trim24, Ttc38, Ugt1a1, Ugt1a5, Ugt2b37, Vldlr, Vnn3, Zbed4-ps1, Zbed4-ps2

Gene list: Gene Male Female Liver GSE48109 1
Study: GSE48109
